Organism: Homo sapiens
Source: CM4AI KOLF21J CRISPRi Gene Perturbation Atlas, Harmonizome

Up-regulated genes (250):
ABCC2, ABTB1, ACAA2, ACP4, ADAD2, ADAM29, ADH1B, ADH4, AFF2, AGBL4, AGMAT, AIPL1, AJM1, ALDH3B1, AMDHD1, ANKRD22, ANKRD30A, APOL2, AQP6, ARG2, ARL13A, ATP5F1C, AWAT2, BCO1, BFSP2,
BHMT2, BOD1L2, BPHL, BST1, BTC, C14orf132, C16orf82, C17orf107, C8orf90, C9orf57, CABP7, CALHM5, CAPN9, CAT, CATSPER1, CATSPER3, CBLIF, CCDC71L, CCDC8, CCDC83, CCNB3, CDH17, CEACAM6, CEBPE, CHIA,
CHRNA6, CHRNG, CHST2, CIMAP1D, CLEC18B, COLEC10, COMMD3, COXFA4L2, CRX, CSH1, CYLC1, DAZL, DCT, DDX54, DEFB1, DIP2C, DIPK1C, DNAJC5B, DNASE2B, DPPA3, DYNLRB2, DYNLT4, EDN1, EFCAB12, EPO,
ERICH6B, FBN2, FEZF2, FYB1, GARIN4, GBP4, GDF9, GJB4, GLOD5, GPR62, GRIN2B, GSTCD, GSTT4, HEPACAM, HNRNPA1, HRCT1, HSF4, HTR3B, ICAM2, IFNK, IGF2, IL16, IL18RAP, IL1R1, ITPR3,
KANSL1, KCNK1, KCNT1, KIDINS220, KLK11, LCP2, LHB, LHX2, LHX5, LITAFD, LMOD3, LOC124903233, LRG1, LRRN4CL, LTF, MAJIN, MANSC4, MCM4, MCTS1, MEIOSIN, MEP1A, METTL21C, METTL5, MFAP3, MIOX,
MMEL1, MORC3, MOS, MT2A, MYADML2, NALF2, NANOGNB, NBPF11, NEU4, NEURL3, NFILZ, NIPAL4, NOTUM, NR0B1, NR5A1, NRSN1, NT5C1A, NUTF2, NXPE1, OR2AG1, OR51I2, OR52A5, OR52E4, OR52E5, OR52K1,
OTP, PASD1, PAX3, PCDHA3, PCLO, PDE6C, PDIK1L, PDZK1IP1, PF4V1, PIN1, PLA2G4D, PLA2G7, PLEKHA4, PNLIPRP3, PODN, POLR2F, PPP1R3G, PRDM12, PRDM16, PRH2, PRICKLE4, PRSS38, PRXL2A, PTPN22, RAB44,
RAX, RDH8, RFX6, RGS21, RNF228, RPE, RPE65, RPRD1A, SCG2, SDC3, SERPINE2, SH2D1B, SHOC1, SIKE1, SKOR1, SLC10A6, SLC17A3, SLC26A4, SLC26A9, SLC6A4, SLC7A9, SMIM5, SMPX, SMTN, SPACA5,
SPATA4, SPDYE11, SPINK9, SRP54, STEAP4, STXBP4, SYNE1, TAL1, TBC1D19, TBC1D21, TBC1D26, TEX11, TEX35, TM7SF3, TMDD1, TMEM187, TMEM202, TMEM223, TMEM37, TMEM71, TOM1L2, TPBGL, TRIM35, TRPC7, TRPV6,
TSC22D1, UGT2A1, UMAD1, UMODL1, UQCRQ, VEGFC, VPS35L, VSX2, VWA5B2, WDR37, WFDC11, WFDC6, WNT8B, YPEL5, ZACN, ZC2HC1B, ZCCHC12, ZG16B, ZNF257, ZNF280A, ZNF569, ZNF613, ZRANB2, ZSCAN25, ZSCAN4

Silenced gene: MTMR14
